Organism: Mus musculus
Source: Enrichr library TF Perturbations Followed by Expression
Set type: genes differentially expressed after knockdown, knockout, mutation or overexpression of the named gene
Resource: http://www.ncbi.nlm.nih.gov/geo/

Up-regulated or higher (257):
Abracl Actn1 Adgrl2 Aldoa Alpl Amot Anp32a Anp32e Ap3s1 Aplnr Arl3 Asns Atp5pd Atp5po Bex1 Bex3 Bnip3 Bnip3l Bsg C12ORF57 Cachd1 Calm1 Calm2 Ccnb2 Ccni
Cct2 Cd9 Cdc42ep4 Cdh11 Cdh2 Cdk1 Clic4 Cnih1 Cnn3 Cnpy2 Cotl1 Cox4i1 Cox6b1 Cox7a2l Cpe Cripto Crmp1 Csde1 Cst3 Cyp26a1 Dact1 Ddah2 Ddit4 Dll3 Dock11
Dpysl2 Dusp6 Dusp9 Eef2 Eomes Ero1a Etv2 Ezh2 F2r Fabp5 Fabp7 Fam162a Fau Fdps Fhl1 Fkbp3 Flnb Fmnl2 Fn1 Fscn1 Fstl1 Galk1 Gdi2 Glul Cycs
Gmnn Gnas Gng10 Greb1l Gtf2e2 H1f0 H2az2 H3f3a H3f3b Hax1 Hes6 Hmga2 Hmgb2 Hmgb3 Hmgcs1 Hmgn1 Hmgn5 Hnrnpa0 Hnrnpk Hnrnpll Hnrnpul1 Hprt1 Hsp90ab1 Hsp90b1 Hspa5
Id1 Ier3 Ifitm1 Igf2 Igfbp4 Impdh2 Ing2 Ivns1abp Kctd6 Kdm1a Khdrbs1 Kif20a Krt8 Lamtor5 Lbr Ldha Lef1 Lefty2 Lhx1 Limd2 Llgl1 Lrrc58 Macroh2a1 Magoh Marcks
Marcksl1 Mcm6 Mdk Mettl5 Mettl9 Mex3b Mixl1 Mki67 Mogat2 Mrfap1 Mrps33 Myadm Myl6 Naca Nanog Ndufa12 Ndufb11 Ndufc1 Nek9 Nnt Nt5dc2 Nuak1 Nudt21 Id3 Pafah1b3
Paics Pcbp4 Peg3 Pgam1 Pgk1 Phc2 Phgdh Phlda2 Phldb2 Pigq Pitx2 Pkdcc Plp2 Ppib Ppic Ppp1cb Ppp1cc Prickle1 Prom1 Prtg Psat1 Pxdc1 Pxdn Pycr2 Ran
Rap1a Rapgef2 Rbbp7 Rbms1 Rbp1 Rcn2 Rdx Rhpn2 Rnf145 Rnf149 Rnps1 Rpl15 Rpl18 Rpl22 Rpl22l1 Rpl23a Rpl26 Rpl28 Rpl3 Rpl35 Rpl4 Rpl7 Rps10 Rps13 Rps15a
Rps20 Rps4x Rrm2 S100a10 Sall4 Sem1 Sfxn1 Sh3bgrl Slc25a4 Slc2a1 Slc38a4 Slc7a5 Smad1 Smad4 Smarcd2 Snhg6 Snhg8 Snrnp25 Snrnp27 Snrpd1 Snrpd2 Snrpe Snx17 Snx2 Snx24
Acat2 Srsf3 Stmn1 Sumo2 T Tagln Tbca Tceal8 Tceal9 Tcp1 Tead2 Tes Tjp1 Tmem256 Tmsb10 Tmsb4x Tmx1 Tpi1 Tpm4 Tsc22d1 Tsen34 Tuba1a Ube2c Ube2e3 Upp1
Uqcrc2 Uqcrh Vapa Vbp1 Vdac3 Ywhae Zbtb18

Down-regulated or lower (275):
Abcc4, Acsl4, Actn4, Ahcy, Ahsa1, Aimp1, Ajuba, Akap12, Akr1a1, Anp32b, Ap1m2, Apex1, Apoe, Aprt, Arpc3, Atf1, Atox1, Atp5mc1, Atp6v0c, Atp6v0d1, Atp6v1c1, Atp6v1d, Atp6v1f, Bax, Bcat2,
Bccip, Bend3, Bptf, Bst2, C1qbp, Cacybp, Cbr3, Cbx3, Ccnb1ip1, Ccne1, Ccng1, Cct3, Cdc34, Cdca5, Cdh1, Cfl1, Chchd10, Chchd2, Chchd4, Ckap2, Cldn6, Cldn7, Clk1, Clpp, Cox7a2,
Csrnp1, Cstb, Ctbp2, Cyb5a, Dbf4, Dcaf4, Dctpp1, Ddt, Ddx39a, Ddx39b, Depdc7, Dhx16, Dmac1, Dnajc7, Dnmt3l, Dppa2, Dppa4, Dpy30, Dstn, Dtymk, Eif1, Eif4a1, Eif5a, Ell2, Elob,
Enah, Enoph1, Epcam, Eras, Erh, Esrp1, Fabp3, Fam25a, Fgf5, Fnip2, Fnta, G3bp2, Gclm, Gcsh, Get3, Gid8, Gja1, Gldc, Glo1, Gnl3, Gpx4, Grn, Gsta4, Gstp1, Gstt2,
Hint1, Hnrnpa1, Hnrnpa2b1, Hnrnpf, Hsp90aa1, Hspa4, Hspa8, Hspb1, Hspd1, Hspe1, Ifi30, Ifitm3, Igfbp2, Irf1, Isyna1, Jade3, Jarid2, Kcnk1, Kctd3, Klf2, Klhdc3, Kras, L1td1, Lamp1, Ldhb,
Lgals1, Lgals3, Lypla1, Mapkapk3, Mat2a, Mcf2, Mcl1, Mcm3ap, Mid1ip1, Mkrn1, Morc1, Mphosph8, Mreg, Mrpl12, Mrpl45, Mrps18b, Mrps24, Msh6, MT2A, Mtcl1, Mthfd1, Mybbp1a, Naf1, Nhp2, Nodal,
Nop10, Nop2, Nop58, Nr0b1, NR1I4, Nsfl1c, Nup37, Odc1, Otx2, Pa2g4, Pabpn1, Pcbp1, Pcbp2, Pdpn, Pfn1, Pgd, Phlda3, Pim2, Pls3, Pmm1, Pno1, Pnp, Polr2i, Polr2k, Pou3f1,
Pou5f1, Ppia, Ppp2r1a, Prmt1, Psmb10, Psmb5, Psmc3, Psmc4, Psmd1, Psme1, Psme2, Ptges3, Ptma, Qdpr, Rab1a, Rbmxl1, Rbpms2, Rest, Rexo2, Rfc5, Rnf138, Rpl10a, Rpl18a, Rpl36al, Rpl39l,
Rpl7a, Rpl8, Rplp0, Rplp1, Rps11, Rps14, Rps26, Rps27l, RPS4XP3, Rps8, Rpsa, Rragc, Rrn3, Sall2, Scpep1, Sdc4, Tdh, Sec61g, Senp3, Set, Sgk1, Spp1, Sinhcaf, Sirt1, Slc20a1,
Slc25a3, Slc25a5, Slc27a2, Slc35d3, Slc38a2, Slc39a7, Slc6a15, Slc7a3, Snhg1, Snhg3, Snrpn, Socs2, Sox2, Spns1, Sqle, Srm, Srrt, Srsf5, St13, Stip1, Stx3, Sub1, Taldo1, Tcfl5, Tdg,
Tex10, Tfdp1, Tfe3, Timm23, Tma7, Tmem126a, Tomm5, Trh, Trim28, Tsr1, Tuba1b, Tuba4a, Twf2, Uba2, Ube2v1, Uqcr11, Utf1, Utp20, Utp4, Vps26a, Wdr46, Ybx3, Zbtb8a, Zfp42, Zscan10

Set: MSGN1 OE MOUSE GSE29848 CREEDSID GENE 1630
Study: GSE29848
